# pipenzolate bromide-2719

Organism: Homo sapiens
Source: Enrichr library Old CMAP
Set type: genes differentially expressed after treatment with a drug or compound
Resource: http://www.broadinstitute.org/cmap/

Up-regulated or higher (100):
- ADORA1 (adenosine A1 receptor)
- AKT3 (AKT serine/threonine kinase 3)
- ALDOB (aldolase, fructose-bisphosphate B)
- ANGPT4 (angiopoietin 4)
- ANKMY1 (ankyrin repeat and MYND domain containing 1)
- APBB1IP (amyloid beta precursor protein binding family B member 1 interacting protein)
- ATP8A1 (ATPase phospholipid transporting 8A1)
- BCL3 (BCL3 transcription coactivator)
- BEGAIN (brain enriched guanylate kinase associated)
- BEST1 (bestrophin 1)
- BGN (biglycan)
- BRF1 (BRF1 general transcription factor IIIB subunit)
- CACNB3 (calcium voltage-gated channel auxiliary subunit beta 3)
- CD59 (CD59 molecule (CD59 blood group))
- CDO1 (cysteine dioxygenase type 1)
- CEACAM21 (CEA cell adhesion molecule 21)
- CEACAM5 (CEA cell adhesion molecule 5)
- CHST8 (carbohydrate sulfotransferase 8)
- CLDN11 (claudin 11)
- CNGB3 (cyclic nucleotide gated channel subunit beta 3)
- COL10A1 (collagen type X alpha 1 chain)
- COL11A2 (collagen type XI alpha 2 chain)
- CPLANE2 (ciliogenesis and planar polarity effector complex subunit 2)
- CRYAA (crystallin alpha A)
- CXCR3 (C-X-C motif chemokine receptor 3)
- CYP2A6 (cytochrome P450 family 2 subfamily A member 6)
- CYTH1 (cytohesin 1)
- DDX4 (DEAD-box helicase 4)
- DMRT1 (doublesex and mab-3 related transcription factor 1)
- DNASE2 (deoxyribonuclease 2, lysosomal)
- DRD2 (dopamine receptor D2)
- EDIL3 (EGF like and discoidin domains 3)
- EFNA3 (ephrin A3)
- EMP1 (epithelial membrane protein 1)
- EMP2 (epithelial membrane protein 2)
- EPB41L4A-DT (EPB41L4A divergent transcript)
- FBXO31 (F-box protein 31)
- FCAR (Fc alpha receptor)
- FOXC1 (forkhead box C1)
- FSD1 (fibronectin type III and SPRY domain containing 1)
- FUT7 (fucosyltransferase 7)
- GP5 (glycoprotein V platelet)
- GREM2 (gremlin 2, DAN family BMP antagonist)
- HEG1 (heart development protein with EGF like domains 1)
- HLCS (holocarboxylase synthetase)
- HOXC10 (homeobox C10)
- HTR2A (5-hydroxytryptamine receptor 2A)
- IL36A (interleukin 36 alpha)
- INO80B (INO80 complex subunit B)
- ITIH3 (inter-alpha-trypsin inhibitor heavy chain 3)
- ITIH4 (inter-alpha-trypsin inhibitor heavy chain 4)
- KCNQ2 (potassium voltage-gated channel subfamily Q member 2)
- KLF6 (KLF transcription factor 6)
- LAMP1 (lysosome associated membrane protein 1)
- LCT (lactase)
- LEFTY1 (left-right determination factor 1)
- LGR5 (leucine rich repeat containing G protein-coupled receptor 5)
- LMNA (lamin A/C)
- LOC100287008
- LOC100287025
- LRCH4 (leucine rich repeats and calponin homology domain containing 4)
- MAB21L4 (mab-21 like 4)
- MAGEA6 (MAGE family member A6)
- MARCO (macrophage receptor with collagenous structure)
- ME3 (malic enzyme 3)
- MEIS3P1 (Meis homeobox 3 pseudogene 1)
- MNMIP1 (manchette microtubule inner protein 1)
- MSC (musculin)
- MST1 (macrophage stimulating 1)
- NECTIN1 (nectin cell adhesion molecule 1)
- NEFM (neurofilament medium chain)
- NFIB (nuclear factor I B)
- NLRP1 (NLR family pyrin domain containing 1)
- NR2F2 (nuclear receptor subfamily 2 group F member 2)
- NRF1 (nuclear respiratory factor 1)
- ODAD2 (outer dynein arm docking complex subunit 2)
- OSBPL10 (oxysterol binding protein like 10)
- PEX16 (peroxisomal biogenesis factor 16)
- PHAF1 (phagophore assembly factor 1)
- PLCD1 (phospholipase C delta 1)
- PNMA3 (PNMA family member 3)
- PRELID3A (PRELI domain containing 3A)
- PRR5 (proline rich 5)
- RAB6B (RAB6B, member RAS oncogene family)
- RANBP1 (RAN binding protein 1)
- RAPGEF3 (Rap guanine nucleotide exchange factor 3)
- RTEL1 (regulator of telomere elongation helicase 1)
- SHCBP1L (SHC binding and spindle associated 1 like)
- SHMT1 (serine hydroxymethyltransferase 1)
- SPARC (secreted protein acidic and cysteine rich)
- SYNDIG1 (synapse differentiation inducing 1)
- TCEAL2 (transcription elongation factor A like 2)
- THRB (thyroid hormone receptor beta)
- TMOD2 (tropomodulin 2)
- TRD (T cell receptor delta locus)
- TYRP1 (tyrosinase related protein 1)
- UBE2I (ubiquitin conjugating enzyme E2 I)
- WNT16 (Wnt family member 16)
- ZER1 (zyg-11 related cell cycle regulator)
- ZNF224 (zinc finger protein 224)

Down-regulated or lower (100):
AMPD2, ANKH, ARMCX4, ASPN, BMP15, BNC2, BRD9, BTBD8, C14orf93, C1RL, C22orf46P, CCDC57, CCDC85C, CCL4, CCRL2, CCT6B, CD70, CD9, CILK1, CLIP2, CPPED1, CRYGC, CSGALNACT1, CSNK1G3, CWC25,
CYP7B1, DRC9, ENTPD5, EPHB4, EPHB6, ETAA1, FLT4, GNG4, GPR65, GPR75, GRPR, GSTT1, GTF3C5, H2AC13, H2AC8, IFNA14, IGSF6, INF2, IPO8, IQSEC1, KIF17, L2HGDH, LAX1, LIME1, LIN7B,
LOC100288939, LOC100288941, LOC257152, LOC285830, LONRF3, LTC4S, MT1HL1, NAG18, NCS1, NME8, NTSR1, OR2F1, PAK1, PCNX4, PCYOX1, PDE12, PDE6C, PENK, PGGHG, PGGT1B, PGM1, PIGA, PIK3R2, PKD2L2, PORCN,
PRSS53, RCAN3, REC8, SERGEF, SKIL, SLC12A8, SLC16A6, SLC35E3, SLC7A9, SNX15, SPTLC3, SRPX, SULT1B1, TIAM2, TMEM53, TPT1P8, TSPAN32, TTC23, TTLL1, TUBA3C, UAP1L1, USP6NL, VASH2, ZNF177, ZNF492
